Organism: Homo sapiens
Source: CM4AI KOLF21J CRISPRi Gene Perturbation Atlas, Harmonizome

Up-regulated genes (251):
AADACL4 ABCA4 ABI3 ACSL4 ACTR3C ADAMTS15 ADAMTS5 ADPRS AGK AIFM2 AKAP12 AKR7L ALDH8A1 ALG1 AMER1 APOBEC3F ARFGAP1 ARHGAP20 ATRNL1 AURKC BAAT BBOF1 BIK BRCA2 BZW1
C19orf38 C1D C1QL2 C3orf80 C8orf89 CALHM5 CARD18 CATSPERD CBLIF CD300A CD48 CDC123 CDH10 CDNF CDX1 CEBPA CENPT CFAP184 CHGB CHRFAM7A CHRNA9 CIMAP2 CNNM1 CNTN2 CORO1A
CPO CRAT CSDC2 CTR9 CXCL1 CXCL16 CXCR4 CXCR5 CYP1A1 CYTIP DAND5 DCAF12L2 DHRS2 DRC10 E2F4 ECE2 ECM1 EFCC1 EIF3CL ERMAP F10 FAIM2 FAM135B FAM162B FAM228A
FAM3B FAM90A11 FILIP1 FMOD FNDC1 FOXI3 FPGT FRAT1 FZD9 GABRR3 GALNT15 GGT1 GHRH GJD3 GLCCI1 GMFG GNRH1 GOLGA6D GPR149 GPR27 GPRC5A GPX2 GRM2 H2BC12 H2BC21
H4C12 HAS1 HBQ1 HDDC3 HDHD3 HERC3 HGF HJV HMGCLL1 HMGN2 HRH1 HSD11B2 HYAL1 IER3 IL1R1 ILKAP IRAG2 IRF9 ITGA11 KAZALD1 KCNH4 KLF1 KRT18 LEAP2 LIME1
LOC124900192 LONRF2 LRRC10B LRRC61 LTBR MAGIX MATCAP2 MATN3 MIEF2 MMP21 MPL MPLKIP MSH3 MUC5B NELL1 NFU1 NKRF NKX3-2 NPIPA9 NPY2R NR1I2 OR56A4 OSTN OTOF OTX1
PARP10 PAX7 PDZRN4 PGAM2 PKD1L1 PLA2G2C PLPPR4 POLM PRDM6 PRSS55 PRXL2B PSME3 PSORS1C2 PSPN PYY QRICH2 RAB3A RAI1 RAMACL RHCG RMDN2 RNASE9 RSPH10B RUMY1 RUMY2
SACK1A SAMD11 SCUBE3 SHBG SHOX2 SIPA1 SIX1 SLC22A13 SLC22A25 SLC22A9 SLC25A18 SLC25A34 SLC29A1 SLC46A3 SLC4A9 SLC6A4 SLC9B1 SLCO1C1 SMC3 SMIM45 SMTNL1 SPATA31H1 SPEF1 SPINK2 SPINT1
STARD5 STMN4 SULT1A3 SYCP3 SYNJ1 TAS1R1 TBC1D12 TBC1D3L TCEA3 TCP11L2 THTPA TICAM1 TLR2 TMEM150B TMEM215 TMEM221 TMEM225B TMEM235 TMEM236 TMEM270 TMEM31 TNFAIP6 TNK1 TNS2 TOP2B
TOX2 TP53TG5 TPMT TRPM4 TSSK6 TTBK1 TTC36 TTLL10 UBE2S UCP3 UPB1 UPK3B USF3 VCX VIT VPS25 ZC3H12D ZFP36 ZGLP1 ZNF225 ZNF229 ZNF491 ZNF492 ZNF552 ZNF641
ZNF689

Silenced gene: FAM118A
